Gene set: PIGW
Species: Homo sapiens
Database: Harmonizome dataset CM4AI KOLF21J CRISPRi Gene Perturbation Atlas
Description: phosphatidylinositol glycan anchor biosynthesis, class W. Glycosylphosphatidylinositol (GPI) is a complex glycolipid that anchors many proteins to the cell surface. PIGW acts in the third step of GPI biosynthesis and acylates the inositol ring of phosphatidylinositol (Murakami et al., 2003 [PubMed 14517336]).[supplied by OMIM, Mar 2008] (NCBI Entrez Gene Database, 284098)
Set type: gene perturbation
Association: gene-gene perturbation associations by differential expression of gene A following perturbation of gene B
Measurement: gene expression by RNA-seq

Increased expression (247):
GPR75, EPPIN, PCDHB6, KRT23, RIMBP2, GJB3, PDE7B, C6orf58, ASB10, SLC30A2, MFAP4, PGAM4, AKR1C2, HLF, HMGCLL1, RNF17, AGTR1, SLC6A4, CARD16, FAM180A, SERPINA11, IGFL3, CYP2E1, PBOV1, HAS1,
DIO3, ACOT12, MRC1, CPLX4, ZAP70, ITIH2, PRR29, NWD1, STAP1, PMCH, SETSIP, SPINK14, SFTPB, SLC28A2, PSCA, CD68, RLN1, FABP12, CLEC5A, DLL4, COPZ2, WNT8B, FGF3, FPR2, CIMIP4,
H2BC3, PIERCE2, CLXN, ANKRD40CL, NECTIN4, PCDHGA9, ZNF726, AVPR1B, ELOVL3, TBC1D3L, H2BW2, CFAP299, EXOC1L, RPS21-DT, DUSP13B, C1orf232, PRRT1B, SRARP, GREP1, H3-7, GLYATL1B, ARMH2, MYZAP, ABCC11, SH3TC1,
SLC45A2, GZMM, FAM162B, C10orf67, ITK, TUBA3E, DMP1, ISM2, CPNE6, SLC9A3, ARMS2, SPATA22, KCND1, MROH5, POU2F3, UGT2A1, PXDC1, GDF7, IL1R1, VCX3B, TACR2, OR2A25, RNASE9, TREH, FOXP2,
OCM, BSPH1, ESAM, CMTM5, CD177, CALML5, FGR, TECRL, ZC3H12D, POU3F3, EPO, MT1A, TPPP2, GDPD3, HHIPL2, GAL3ST4, LRRC43, LRRC15, C16orf78, IRGM, SNX31, SHISA8, EVPLL, CYP1A1, NOX1,
PPP1R14C, AQP9, P2RX1, C6orf163, CATIP, CHRNA1, UBQLNL, TMEM132D, GLYATL3, IP6K3, GPR62, LHX3, LMX1B, RNASE6, GGN, CXorf58, CHRDL2, C22orf31, KIF19, ASCL2, FOXS1, DMRTB1, ASCL1, SIDT1, CD226,
ITGAL, BMX, TGM3, FRMPD2, MYLK2, GPR149, TMX4, AQP1, PCDHAC1, FOXP3, C10orf90, CASQ1, CCNI2, ADRA1B, MYADML2, NDNF, SCIMP, SYT15B, TNC, ZNF485, GARRE1, TMEM219, INKA1, ANPEP, ERGIC2,
MCTS1, UBE2F, GLRB, PCMT1, JUP, CCNA2, TAMALIN, MMD2, TLCD2, TP53TG5, XK, TMEM233, PRDM11, GRAMD1A, SDHAF2, CCDC120, B3GALT4, FARP1, SLC71A2, IAH1, RAPGEF1, CDK7, FCRL5, MGARP, IRF1,
EEF1B2, LITAF, SPECC1, MEX3B, NOXA1, TRIL, KAT8, SLC17A5, CHAD, GPRC5B, LRRC36, DPRX, SMOC1, DNAJA3, SLC7A6OS, SLC22A8, DPP4, TP53I3, ATP1A2, SLC75A1, CAMKK2, MSANTD2, PDE9A, SUCLG2, CEP83,
HNRNPUL1, IRF2BP1, FH, MYL9, PIM2, PHF1, PLXNA3, CHM, ZRANB2, TIMM22, TRIM72, BOP1, PAICS, ADD1, RNF212B, DNAJC14, RBM38, TOGARAM1, RPL23A, FBL, COL6A1, CDK9

Decreased expression (119):
- DNAJC28 (DnaJ heat shock protein family (Hsp40) member C28)
- PIGQ (phosphatidylinositol glycan anchor biosynthesis class Q)
- PCDHA5 (protocadherin alpha 5)
- PDE1A (phosphodiesterase 1A)
- ATG9B (autophagy related 9B)
- MAP6D1 (MAP6 domain containing 1)
- NLRC3 (NLR family CARD domain containing 3)
- CD8A (CD8 subunit alpha)
- KCNMB1 (potassium calcium-activated channel subfamily M regulatory beta subunit 1)
- MAGIX (MAGI family member, X-linked)
- PIK3C2G (phosphatidylinositol-4-phosphate 3-kinase catalytic subunit type 2 gamma)
- TDRD1 (tudor domain containing 1)
- OXCT2 (3-oxoacid CoA-transferase 2)
- FGF16 (fibroblast growth factor 16)
- FGF4 (fibroblast growth factor 4)
- CLNK (cytokine dependent hematopoietic cell linker)
- C2orf78 (chromosome 2 open reading frame 78)
- BTK (Bruton tyrosine kinase)
- ASB9 (ankyrin repeat and SOCS box containing 9)
- TSPAN8 (tetraspanin 8)
- CNTN5 (contactin 5)
- FAM186A (family with sequence similarity 186 member A)
- C1QL2 (complement C1q like 2)
- RNF113B (ring finger protein 113B)
- HSPB6 (heat shock protein family B (small) member 6)
- CRLF2 (cytokine receptor like factor 2)
- GDA (guanine deaminase)
- CTRL (chymotrypsin like)
- IFT70B (intraflagellar transport 70B)
- KLF4 (KLF transcription factor 4)
- P2RY13 (purinergic receptor P2Y13)
- DRD3 (dopamine receptor D3)
- PLEKHN1 (pleckstrin homology domain containing N1)
- CD248 (CD248 molecule)
- ZNF540 (zinc finger protein 540)
- LAIR1 (leukocyte associated immunoglobulin like receptor 1)
- SYT5 (synaptotagmin 5)
- SLCO2B1 (solute carrier organic anion transporter family member 2B1)
- MYO19 (myosin XIX)
- RFNG (RFNG O-fucosylpeptide 3-beta-N-acetylglucosaminyltransferase)
- GALNT13 (polypeptide N-acetylgalactosaminyltransferase 13)
- EIF4B (eukaryotic translation initiation factor 4B)
- IKBKE (inhibitor of nuclear factor kappa B kinase subunit epsilon)
- FAAP24 (FA core complex associated protein 24)
- ZNF563 (zinc finger protein 563)
- ADGRB1 (adhesion G protein-coupled receptor B1)
- TSPAN11 (tetraspanin 11)
- GNGT1 (G protein subunit gamma transducin 1)
- SFXN4 (sideroflexin 4)
- FOSL2 (FOS like 2, AP-1 transcription factor subunit)
- SPRYD7 (SPRY domain containing 7)
- ARSB (arylsulfatase B)
- TMCC2 (transmembrane and coiled-coil domain family 2)
- OSBPL8 (oxysterol binding protein like 8)
- RRAS2 (RAS related 2)
- ACOT7 (acyl-CoA thioesterase 7)
- PRKCB (protein kinase C beta)
- ARL5A (ARF like GTPase 5A)
- ZNF641 (zinc finger protein 641)
- C17orf100 (chromosome 17 open reading frame 100)
- CATSPER4 (cation channel sperm associated 4)
- CAMK1D (calcium/calmodulin dependent protein kinase ID)
- ATF7 (activating transcription factor 7)
- IREB2 (iron responsive element binding protein 2)
- PPP1R12A (protein phosphatase 1 regulatory subunit 12A)
- ATE1 (arginyltransferase 1)
- ODF2L (outer dense fiber of sperm tails 2 like)
- COMT (catechol-O-methyltransferase)
- GLI3 (GLI family zinc finger 3)
- SULF2 (sulfatase 2)
- HSPA13 (heat shock protein family A (Hsp70) member 13)
- XIRP2 (xin actin binding repeat containing 2)
- PCDH17 (protocadherin 17)
- CCDC196 (coiled-coil domain containing 196)
- ZNF853 (zinc finger protein 853)
- MMS19 (MMS19 cytosolic iron-sulfur assembly component)
- THOC5 (THO complex subunit 5)
- TGDS (TDP-glucose 4,6-dehydratase)
- CTSB (cathepsin B)
- ALOX12 (arachidonate 12-lipoxygenase, 12S type)
- PCSK1 (proprotein convertase subtilisin/kexin type 1)
- DUSP10 (dual specificity phosphatase 10)
- TGFB1I1 (transforming growth factor beta 1 induced transcript 1)
- SLC27A6 (solute carrier family 27 member 6)
- NDUFB5 (NADH:ubiquinone oxidoreductase subunit B5)
- PTGER3 (prostaglandin E receptor 3)
- CHST13 (carbohydrate sulfotransferase 13)
- SLC10A1 (solute carrier family 10 member 1)
- KCNK7 (potassium two pore domain channel subfamily K member 7)
- RASSF8 (Ras association domain family member 8)
- COL5A2 (collagen type V alpha 2 chain)
- TVP23A (trans-golgi network vesicle protein 23 homolog A)
- KLHL42 (kelch like family member 42)
- PPP1R16B (protein phosphatase 1 regulatory subunit 16B)
- CCNL1 (cyclin L1)
- BCAR1 (BCAR1 scaffold protein, Cas family member)
- HEXD (hexosaminidase D)
- MARCHF7 (membrane associated ring-CH-type finger 7)
- ARRB1 (arrestin beta 1)
- TMEFF1 (transmembrane protein with EGF like and two follistatin like domains 1)
- ASTN1 (astrotactin 1)
- ICA1 (islet cell autoantigen 1)
- GRIK2 (glutamate ionotropic receptor kainate type subunit 2)
- NCAPD2 (non-SMC condensin I complex subunit D2)
- YTHDF3 (YTH N6-methyladenosine RNA binding protein F3)
- MCM3 (minichromosome maintenance complex component 3)
- GSPT1 (G1 to S phase transition 1)
- LRP10 (LDL receptor related protein 10)
- JMJD4 (jumonji domain containing 4)
- CADM2 (cell adhesion molecule 2)
- ZBTB3 (zinc finger and BTB domain containing 3)
- SLC12A1 (solute carrier family 12 member 1)
- LYG2 (lysozyme g2)
- SCCPDH (saccharopine dehydrogenase (putative))
- HNRNPH1 (heterogeneous nuclear ribonucleoprotein H1)
- KIF2A (kinesin family member 2A)
- PPP3R1 (protein phosphatase 3 regulatory subunit B, alpha)
- PRPSAP1 (phosphoribosyl pyrophosphate synthetase associated protein 1)
- ANO9 (anoctamin 9)
